Organism: Homo sapiens
Source: Enrichr library Sciplex Drug Perturbation Signatures 2025
Set type: genes differentially expressed after treatment with a drug or compound
Resource: https://jaspar.elixir.no/

Up-regulated or higher (500):
ABTB3, ACOT7, ACSF2, ACTN1, ACTN4, ADAMTS6, AGFG1, AGR2, AHNAK2, AKR1B1, AKR1C2, ALDH3A2, ANK3, ANKIB1, ANKLE2, ANTXR1, ANXA1, AOPEP, AP2B1, APLP1, APTX, AREG, ARHGAP18, ARHGAP24, ARHGAP29,
ARHGEF3, ARID5B, ARL4C, ASAP1, ATG10, ATP2B1, ATP5MC3, ATP7A, ATP8B1, ATXN1, AUTS2, B2M, BAZ2A, BICC1, BRD10, BSG, C1D, CACNB4, CADM1, CALR, CALU, CAMK1D, CANX, CAVIN1, CCDC80,
CCDC88A, CCNYL1, CCT7, CD151, CD63, CDC25B, CDC50A, CEACAM6, CENPK, CFAP44, CHCHD2, CHGB, CHKA, CHORDC1, CIRSR, CKAP4, CLASP1, CLDN2, CLPTM1, CLSTN1, CLU, CLYBL, CMIP, CNDP2, COA1,
COASY, COBLL1, COL4A5, COL5A2, COX8A, CPA6, CPEB3, CPEB4, CPM, CSTPP1, CTNNA2, CTSB, CTSD, CUX1, CYB5B, CYFIP2, CYP24A1, DCAF17, DCBLD2, DDOST, DENND4A, DFFA, DIAPH2, DKK1, DNAJB14,
DNAJC1, DNAJC5, DNASE2, DNM3, DOCK10, DOCK3, DOCK4, DOCK5, DPYD, DSG2, DST, DTNB, DUSP16, EDA, EEF1A2, EEF2, EGFR, ELOVL6, ENOX1, ENOX2, EPC1, ERC2, EXOC6B, FADS2, FAM168A,
FAT1, FBN2, FBXL18, FBXL20, FBXL7, FBXO16, FBXO28, FBXW7, FCGBP, FDFT1, FGD4, FGD6, FHIT, FLNB, FLRT3, FMNL2, FOXP1, FRAS1, FRMD5, FSTL4, FXYD5, FYN, G3BP1, G6PC3, GABRB3,
GALNT1, GALNT10, GALNT15, GALNT18, GARNL3, GDA, GDE1, GLI2, GMCL1, GPCPD1, GPRC5A, GPX2, HDAC8, HDAC9, HEATR5A, HELZ, HIBADH, HIF1A, HIP1, HIVEP3, HLA-A, HLA-E, HLCS, HMGCS1, HOOK3,
HPGD, HRNR, HS2ST1, HSD17B12, HSDL2, HSP90B1, HSPA5, HUWE1, IER3, IGF1R, IGF2R, IL6ST, IMMP2L, INPP4B, ITGA3, ITGB1, ITGB4, ITPRID2, JAZF1, KCNT2, KIAA0319L, KIAA0753, KIF18A, KIF1B, KMT2C,
KRT18, KRT19, KRT7, KRT8, KYAT1, LAMB1, LAPTM4B, LCOR, LGALS3BP, LGMN, LIMCH1, LIMK1, LMAN2, LNX1, LPIN1, LPP, LRBA, LSG1, LTBP1, LTBP3, MACROD2, MAGI3, MAML2, MAML3, MAN2A1,
MAP1B, MAP3K5, MARK3, MBD5, MED14, MEGF8, MEIS2, METTL2A, MICAL3, MICU1, MLEC, MLLT6, MNAT1, MORC4, MRPL13, MRTFA, MSH3, MTDH, MUC13, MUSK, MYCBP2, MYO1E, NBEA, NBEAL1, NCBP1,
NCKAP5, NCOA7, NEBL, NFIA, NHS, NPRL3, NR6A1, NRCAM, NUDT5, OGDH, ORAI2, OSBPL10, OSMR, PACS1, PALLD, PAPSS2, PARD3, PAWR, PBX1, PCED1B, PCM1, PCNX2, PCYOX1, PDCD7, PDE1C,
PDE4B, PDE7B, PDGFC, PDGFD, PDIA6, PDK4, PDLIM5, PDZD8, PGRMC2, PHLDB2, PIEZO2, PIK3C2A, PKM, PLA2G4A, PLCB1, PLCE1, PLD5, PLEKHA5, PLEKHH2, PNRC1, POLR2L, POLR3A, PON2, POTEF, PPM1E,
PPM1H, PPP1R12A, PRAG1, PRKCE, PRKD3, PRPF40A, PRR14L, PRRC2C, PRSS23, PSMA5, PSMD1, PTBP3, PTPRJ, PTS, PUM3, PXDN, QPCT, RAB3B, RABAC1, RAD51B, RAI14, RBM20, RBM41, RBMS2, RDX,
RECK, RERE, RFX3, RHBDF2, RHEB, RIMS2, RNASEK, RNF213, RNF24, RNF43, RNFT2, ROBO1, RORA, RPL18, RPL27A, RPL37, RPLP0, RPLP1, RPLP2, RPS18, RPS20, RPS24, RPS27L, RPS3, RRBP1,
RREB1, RTF1, RTN3, RTN4, RTN4RL2, S100A10, S100A6, SAMD12, SAMD4A, SCD, SCGB1D1, SCN8A, SCN9A, SDK1, SDK2, SEC61A1, SEL1L, SEMA3A, SEMA3C, SEPTIN11, SERPINE1, SETDB1, SETX, SEZ6L2, SFMBT2,
SFTPA2, SHC1, SIPA1L3, SKAP2, SKIC3, SLC10A7, SLC12A2, SLC16A3, SLC27A2, SLC2A6, SLC30A9, SLC33A2, SLC35D4, SLC35F3, SLC38A1, SLC44A1, SLC7A11, SLC7A2, SLC9A7, SLIT3, SLMAP, SLX4IP, SMAD3, SMYD3, SNAP25,
SOS1, SPINT2, SPPL3, SPTBN1, SQLE, SRGAP2, SSH2, SSR1, ST3GAL1, ST3GAL5, ST8SIA4, STC1, STOX2, STRA6, SUCLG1, SUSD1, SYT1, SYTL2, TACC1, TAF15, TAGLN2, TANC1, TANC2, TASP1, TAX1BP1,
TBC1D5, TCAF1, TCF7L2, TFPI2, TGFB1, TGOLN2, THSD4, TIMP2, TJP1, TMBIM6, TMCC1, TMEM106B, TMEM164, TMEM260, TMSB10, TMTC3, TNFAIP8, TNFSF15, TNIK, TNKS2, TNS3, TNS4, TOB1, TOM1L1, TOM1L2,
TPI1, TPR, TRAM1, TRAPPC9, TSPAN14, TTC3, TTPAL, TUFM, UACA, UBA1, UBE2E2, UBL4A, UBR5, UGDH, UGGT1, UGGT2, UNC13A, UNC5D, UQCRC1, URB1, USP15, USP53, UTRN, VCL, VEZF1,
VEZT, VIRMA, VKORC1, VMP1, VOPP1, VPS13C, VPS54, VPS72, VTI1A, WAC, WASHC5, WWC1, WWC3, WWTR1, YIF1B, ZBTB38, ZFC3H1, ZFHX4, ZFP36L1, ZMYND8, ZNF367, ZNF462, ZNF532, ZNRF3, ZSWIM5

Down-regulated or lower (500):
ADGRG6, SEC31A, RAB10, NEK9, KANSL1, ST6GAL2, TUBB4B, SPAG9, SKIL, PLAA, MBNL1, FGB, MAP3K20, SHTN1, SLC39A11, TM4SF20, RNF19A, SLC25A13, RAB1A, DHRS3, GAPDH, BIRC6, MARCHF7, PRG2, TALDO1,
VPS35L, STX8, CHD3, IKBIP, PHGDH, KIF13A, XPO1, PNO1, IGSF1, SEPTIN9, MSI2, ALDH1A1, ALCAM, NPLOC4, AVL9, SLC30A5, ENSA, YAP1, TRPC4AP, LDHA, CLMN, INO80, CMC2, BAZ1B, APBB2,
BAZ1A, NFE2L2, HGSNAT, AK3, NRDE2, CYP4F3, PLEKHA6, RNF216, ENO1, ARMH3, GABARAPL1, ALDH3A1, MAP3K14, DRC8, MARCHF6, CA12, ABCC4, METTL16, LRRK2, ADCY8, PMM2, CDC27, ZCCHC10, TOGARAM1, SQSTM1,
CDR2, ZNF33A, HSP90AA1, WDR33, TCF12, RBM39, RPAP2, ATP11A, MKLN1, MKI67, TRIM37, KMT5B, PLPP1, CENPF, CD109, TTC28, NCOR1, LLGL2, NRP1, IGFBP3, DUSP4, FCHSD2, YWHAG, FTO, MYOF,
PARVA, ANXA2, WRN, NEB, RBM3, AKR1B10, KRT81, RICTOR, SMG6, KYNU, SLC25A43, RAPGEF1, IARS1, GPR135, GRID1, UBE2K, CNOT4, PDE7A, FTL, GCFC2, ERBIN, ZNF146, SRPK2, ELMO1, PCDH9,
HIPK2, USP37, LUC7L3, ETF1, SEPTIN6, ARHGAP21, TP53, NCOA1, AHCYL2, REV3L, PDE8A, PPP2R5A, GGNBP2, QRICH1, CNTNAP3B, LRRC28, DCAKD, LRPPRC, ABCC1, IGSF11, AP3D1, UBE2R2, NUP188, CPLX2, PER2,
PRPF3, ENOSF1, PTK2, SHLD2, SETD5, SREK1, BTBD7, PHB2, DPP8, YWHAQ, STK32B, ARID2, PKN2, SMCHD1, NEDD4, GULP1, FLVCR1, KIF11, RBM47, MAP4, NAA25, DNAJC7, EHMT1, SLC45A4, ACBD5,
GEN1, ZCCHC7, MPHOSPH9, AARS1, TANK, AKAP12, SIN3A, ADNP, HERC2, UIMC1, NETO2, RILPL1, GPC6, CTBP2, PHACTR2, TASOR2, RHPN2, RPS11, SPATS2L, GTF2I, HNRNPR, MAST2, ATE1, AKAP13, ABL1,
LMTK2, ABHD12, SLC25A21, PHACTR4, SENP6, MEGF9, MAPK1IP1L, SH3PXD2A, DPY19L1, USO1, GTF3C2, UBE2D3, FGA, ARID4B, DARS1, TANGO6, NIPSNAP2, PPP1R13B, FAM177A1, NOP58, SLC22A3, WDFY3, PPP2R5E, MYO10, URI1,
SFSWAP, TSG101, PPP1R12B, PTPRA, PM20D1, ELF2, SPIDR, PCDHB16, RNF38, BRI3BP, AFG3L2, TEAD1, RABEPK, PRC1, FNBP1, TUBA1B, GK5, ZNF254, HNRNPL, ASPH, EPB41L5, PDE3A, PHC3, RBFOX3, NUP98,
USP3, TEAD4, CUL4A, RAB11FIP3, RNASEH1, ZFR, FOSL1, YTHDF2, SLC16A4, XRN2, ASH1L, UBE3C, ZSWIM7, THRAP3, RBPMS, OPA3, PPP6R3, EEF1D, CENPP, CSE1L, RPS19, TXLNG, PROSER3, SYAP1, TBL1X,
SMC6, MUC5B, FNBP4, SPG11, LMNA, PTGES3, PITPNA, CAMK2D, MUC5AC, RFX7, TXNRD1, GPATCH8, POLR1A, BMPR2, RBFOX2, MEF2A, MRTO4, CDK17, HP1BP3, GNG12, YWHAZ, HSPA9, ARHGAP11B, R3HDM1, CDK13,
CUL3, CSGALNACT1, LARS1, KDM2A, SCAF8, MAPK6, YARS1, CDK5RAP1, PHLPP1, HNRNPA3, TC2N, FN1, MLLT10, SYNE2, PRPF8, RAP1B, CDK19, PPP1R9A, NUFIP2, ZNF618, OSBPL9, PUS7, BPTF, KIAA0319, EIF2AK2,
POM121C, ANKRD44, CNTN1, NAMPT, DLG5, ARHGAP5, UBXN2A, RALY, MPRIP, AKAP9, GCLC, TNPO1, ZFAND3, KLF5, MYADM, NAP1L4, EDF1, VCP, ZSWIM6, NLGN4Y, BAIAP2L1, LARP4, GBE1, ARB2A, BMPR1B,
NUCKS1, OLA1, PPFIA1, FAM193A, SNX4, LRRC41, KDM3B, GMDS, BCL2L1, NCAPD2, DEPDC5, NCOA6, NPM1, ZBTB20, OSBPL3, MYH9, NQO1, SUCLG2, THRB, PMEPA1, PRKRIP1, TXN2, GNA13, PPP4R3A, SLC7A5,
SRSF4, ANKRD11, CACNA2D1, RAB6A, GCNT2, IRS2, ZNF148, STK24, SP3, SH3D19, WSB1, RBM33, HDLBP, CLIP1, GOLGB1, RAB7A, NR3C1, OSGIN2, NEO1, TACC2, RPL26, MEF2D, MARF1, GOLGA3, PTGR1,
RABL6, TBC1D8, HNRNPUL1, ASXL1, HECTD4, UBXN4, GDNF, REV1, UBE2O, TMEM87A, PRMT3, PRKCI, CLASP2, MAVS, NFAT5, ADAMTS10, R3HDM2, G2E3, TFPI, RNF103-CHMP3, DSTN, RBM23, CP, RPRD2, AKR1C1,
XPO4, LRP6, VSIG10, PARP4, SBF2, DCAF6, ALDH2, HERC1, PHPT1, ZNF638, AGO2, COP1, CBX5, RNF130, ERRFI1, FBXL5, USP34, TUBB, LITAF, SLC6A6, LSM14A, SRSF11, DYNC1H1, KIF14, PIR,
UBE2E1, HDGF, ZXDC, PDE10A, SHANK2, RPL15, KIF18B, BRD4, FAM168B, WDR36, HIPK3, DCAF10, GNPDA1, SMIM44, CNTNAP3, MAP7, ABCC2, CERS6, TCF25, ABCC3, GLIS3, SPRED1, ATXN10, UBA2, ARID1B,
LPGAT1, RAB22A, DGKD, LOC112694756, SINHCAF, ADAM17, SLC1A5, NRG1, EFNA5, NRDC, DCAF1, GIGYF2, TET3, WWOX, ATM, RAB2A, USP36, GRAMD1B, ARIH1, SRRM1, CCT4, SRRM2, SNRPB, OPHN1, PHKA2

Set: A549 PRACINOSTAT 10NM 24H
